GATA6 KO MOUSE GSE47049 CREEDSID GENE 2225 UP
Mus musculus (genes given as human orthologs), ChEA3 benchmark signatures

Content: genes that go up after a single transcription factor is knocked out, knocked down or overexpressed (GEO study)

Genes (287):
ABCA1, ACTB, ACTG1, ACTR2, ADAM9, ADGRE5, AKR1A1, ANKRD13A, ANXA2, ANXA3, ANXA5, AP2M1, AP2S1, AP3S1, APOBEC1, ARF6, ARG1, ARHGEF3, ARPC1B, ARPC2, ARPC3, ARPC5, ARRDC3, ATP1B3, ATP5F1B,
ATP5MC3, ATP6AP2, ATP6V0C, ATP6V0D1, B2M, BLVRA, BLVRB, BST1, C1QA, C1QB, C1QC, CALM1, CALML4, CAP1, CAPG, CAPZA1, CAPZB, CCL24, CCR2, CD163, CD302, CD38, CD48, CDC42, CDK8,
CEACAM1, CEBPB, CERK, CFL1, CLEC10A, CLEC2D, CLINT1, CLTA, CLTC, CMTM3, CMTM6, COMT, COX5A, CRIP1, CSF1R, CSTB, CTSB, CTSD, CTSL, CTSZ, CYCS, CYFIP1, DAZAP2, DBI, DEGS1,
DENND4C, DENND5A, DIPK1A, DMAC1, DNAJC10, DSE, DUSP6, DYNLL1, EHD1, EHD4, EIF4A1, EIF5A, EMP1, EMP3, EPHX1, EPS8, F13A1, F7, FAIM, FAM234A, FAM43A, FCER1G, FCGR2B, FCGR3A, FCGRT,
FKBP1A, FLI1, FOLR2, FPR1, FRMD4B, FTH1, GABARAP, GALNT7, GDI2, GDPD3, GLTP, GLUD1, GLUL, GMFG, GNG10, GNGT2, GNPDA1, GNS, GPRC5B, GPX1, GRN, GSTP1, GVINP1, HAL, HINT1,
HMOX1, HOPX, HPRT1, HPSE, HSD17B4, HSP90AA1, HSPA1B, HSPA8, IDH1, IFI30, IFITM2, IFITM3, IFNGR1, IGFBP4, IL2RG, IQGAP2, ITM2B, KCTD12, KLF4, KLHL9, LAMP1, LAMP2, LAMTOR1, LAPTM4A, LDHA,
LGALS1, LGALS3, LIPA, LITAF, LMO2, LSP1, LTC4S, LYVE1, MACROH2A1, MAF, MAFB, MALAT1, MAP1LC3B, MARCO, MCL1, MCUB, MERTK, METRNL, MORF4L1, MPP1, MRC1, MTPN, MTSS1, MYL12A, MYL6,
MYLIP, MYO7A, NAA20, NCF1, NCF4, NDFIP1, NINJ1, NME2, NPTN, NRP1, NRROS, OSBPL11, P2RY6, PADI4, PEPD, PFN1, PICALM, PIGQ, PLA1A, PLIN2, PLTP, PLXND1, PMP22, PNP, PPIA,
PRDX1, PRDX5, PRR13, PRXL2B, PSAP, PSMA4, PSMA7, PSMD6, PTGR1, PTPRC, RAB11A, RAB11FIP5, RAB8B, RAMP3, RAN, RAP1A, RAP1B, RAPH1, RBM7, RBPJ, RCN3, RHOA, RHOQ, RILPL2, RIN2,
RNF145, RPS27L, RPS29, RRAGC, RSRP1, S100A10, S100A4, SAA3P, SAP30, SAT1, SAXO6, SDCBP, SDHB, SELENOF, SELENOP, SELL, SEM1, SEMA4A, SERINC3, SESN1, SGK1, SGPP1, SH3BGRL, SLC11A1, SLC25A3,
SLC25A5, SLC28A2, SLC6A6, SLC71A1, SMAGP, SMIM15, SMPDL3A, SNX2, SNX3, SNX5, STARD8, TBXAS1, TCN2, TGFBI, TGFBR2, TIMP2, TKT, TMEM106A, TMEM165, TMEM37, TMEM50A, TMSB4X, TPP1, TPT1, TSC22D3,
TSPAN14, TSPO, TUBA1A, TXNIP, UBC, VAMP3, VAMP8, VCP, VIM, YWHAB, YWHAH, ZFP36L2
